methylbenzethonium chloride
Homo sapiens, DSigDB

Evidence: expression signature from Connectivity Map microarrays

Down in HL60 cells (19):
- ADM (adrenomedullin)
- ATF3 (activating transcription factor 3)
- CD69 (CD69 molecule)
- CHAC1 (ChaC glutathione specific gamma-glutamylcyclotransferase 1)
- CXCL8 (C-X-C motif chemokine ligand 8)
- DDIT4 (DNA damage inducible transcript 4)
- EGR1 (early growth response 1)
- HCAR3 (hydroxycarboxylic acid receptor 3)
- JUN (Jun proto-oncogene, AP-1 transcription factor subunit)
- PFKFB3 (6-phosphofructo-2-kinase/fructose-2,6-biphosphatase 3)
- PLIN2 (perilipin 2)
- PTGS2 (prostaglandin-endoperoxide synthase 2)
- RGS1 (regulator of G protein signaling 1)
- RGS16 (regulator of G protein signaling 16)
- SLC2A14 (solute carrier family 2 member 14)
- SLC2A3 (solute carrier family 2 member 3)
- SLC6A8 (solute carrier family 6 member 8)
- STC2 (stanniocalcin 2)
- TBC1D30 (TBC1 domain family member 30)

Up in MCF7 cells (31):
- ATF3 (activating transcription factor 3)
- BHLHE40 (basic helix-loop-helix family member e40)
- CCNG2 (cyclin G2)
- CHAC1 (ChaC glutathione specific gamma-glutamylcyclotransferase 1)
- DDIT3 (DNA damage inducible transcript 3)
- DDIT4 (DNA damage inducible transcript 4)
- DUSP4 (dual specificity phosphatase 4)
- EGR1 (early growth response 1)
- GDF15 (growth differentiation factor 15)
- HMGCS1 (3-hydroxy-3-methylglutaryl-CoA synthase 1)
- IL21R (interleukin 21 receptor)
- INHBE (inhibin subunit beta E)
- INSIG1 (insulin induced gene 1)
- IRS2 (insulin receptor substrate 2)
- KLHL24 (kelch like family member 24)
- LPIN1 (lipin 1)
- MAFF (MAF bZIP transcription factor F)
- MIR612 (microRNA 612)
- MT1F (metallothionein 1F)
- MT1G (metallothionein 1G)
- MT1H (metallothionein 1H)
- MT1HL1 (metallothionein 1H like 1)
- MT1X (metallothionein 1X)
- MT2A (metallothionein 2A)
- NEAT1 (nuclear paraspeckle assembly transcript 1)
- NUPR1 (nuclear protein 1, transcriptional regulator)
- PHLDA1 (pleckstrin homology like domain family A member 1)
- PMAIP1 (phorbol-12-myristate-13-acetate-induced protein 1)
- SLC7A11 (solute carrier family 7 member 11)
- TSC22D3 (TSC22 domain family member 3)
- VEGFA (vascular endothelial growth factor A)

Down in PC3 cells (3):
- RBM12 (RNA binding motif protein 12)
- CCNE2 (cyclin E2)
- MSH6 (mutS homolog 6)

Up in PC3 cells (108):
- ADAMTS1 (ADAM metallopeptidase with thrombospondin type 1 motif 1)
- AREG (amphiregulin)
- ARHGEF2 (Rho/Rac guanine nucleotide exchange factor 2)
- ARL14 (ARF like GTPase 14)
- ASNS (asparagine synthetase (glutamine-hydrolyzing))
- ATF3 (activating transcription factor 3)
- ATF4 (activating transcription factor 4)
- AVPI1 (arginine vasopressin induced 1)
- BIRC3 (baculoviral IAP repeat containing 3)
- C1orf116 (chromosome 1 open reading frame 116)
- CCNG2 (cyclin G2)
- CD55 (CD55 molecule (Cromer blood group))
- CDKN1A (cyclin dependent kinase inhibitor 1A)
- CEBPB (CCAAT enhancer binding protein beta)
- CEBPG (CCAAT enhancer binding protein gamma)
- CHAC1 (ChaC glutathione specific gamma-glutamylcyclotransferase 1)
- CLIC4 (CLIC family member 4)
- CREB3L2 (cAMP responsive element binding protein 3 like 2)
- CSGALNACT1 (chondroitin sulfate N-acetylgalactosaminyltransferase 1)
- CSGALNACT2 (chondroitin sulfate N-acetylgalactosaminyltransferase 2)
- CTH (cystathionine gamma-lyase)
- CXCL2 (C-X-C motif chemokine ligand 2)
- CXCL3 (C-X-C motif chemokine ligand 3)
- CXCL8 (C-X-C motif chemokine ligand 8)
- DDIT3 (DNA damage inducible transcript 3)
- DDIT4 (DNA damage inducible transcript 4)
- DNAJB9 (DnaJ heat shock protein family (Hsp40) member B9)
- DNAJC12 (DnaJ heat shock protein family (Hsp40) member C12)
- DNAJC3 (DnaJ heat shock protein family (Hsp40) member C3)
- DUSP1 (dual specificity phosphatase 1)
- DUSP10 (dual specificity phosphatase 10)
- ELF3 (E74 like ETS transcription factor 3)
- ETS2 (ETS proto-oncogene 2, transcription factor)
- FICD (FIC domain protein adenylyltransferase)
- FST (follistatin)
- GABARAPL1 (GABA type A receptor associated protein like 1)
- GABARAPL3 (GABA type A receptor associated protein like 3 (pseudogene))
- GDF15 (growth differentiation factor 15)
- GEM (GTP binding protein overexpressed in skeletal muscle)
- GFPT1 (glutamine--fructose-6-phosphate transaminase 1)
- GK (glycerol kinase)
- GPRC5A (G protein-coupled receptor class C group 5 member A)
- HBP1 (HMG-box transcription factor 1)
- HERPUD1 (homocysteine inducible ER protein with ubiquitin like domain 1)
- HMOX1 (heme oxygenase 1)
- HNRNPD (heterogeneous nuclear ribonucleoprotein D)
- HSP90B1 (heat shock protein 90 beta family member 1)
- HSPA5 (heat shock protein family A (Hsp70) member 5)
- HSPA6 (heat shock protein family A (Hsp70) member 6)
- IL11 (interleukin 11)
- IL33R (interleukin 33 receptor)
- IL6 (interleukin 6)
- INHBA (inhibin subunit beta A)
- INSIG1 (insulin induced gene 1)
- IRS2 (insulin receptor substrate 2)
- JUND (JunD proto-oncogene, AP-1 transcription factor subunit)
- JUP (junction plakoglobin)
- KCNK1 (potassium two pore domain channel subfamily K member 1)
- KLF5 (KLF transcription factor 5)
- KLF6 (KLF transcription factor 6)
- KLHL24 (kelch like family member 24)
- KRT17 (keratin 17)
- LARP6 (La ribonucleoprotein 6, translational regulator)
- LDLR (low density lipoprotein receptor)
- LINC00273 (long independently transcribed non-coding RNA 273)
- MAFF (MAF bZIP transcription factor F)
- MCL1 (MCL1 apoptosis regulator, BCL2 family member)
- MET (MET proto-oncogene, receptor tyrosine kinase)
- MT1F (metallothionein 1F)
- MT1M (metallothionein 1M)
- MT1X (metallothionein 1X)
- NR1D2 (nuclear receptor subfamily 1 group D member 2)
- NR4A2 (nuclear receptor subfamily 4 group A member 2)
- NUPR1 (nuclear protein 1, transcriptional regulator)
- PCK2 (phosphoenolpyruvate carboxykinase 2, mitochondrial)
- PIM1 (Pim-1 proto-oncogene, serine/threonine kinase)
- PMAIP1 (phorbol-12-myristate-13-acetate-induced protein 1)
- PPP1R15A (protein phosphatase 1 regulatory subunit 15A)
- PTGS2 (prostaglandin-endoperoxide synthase 2)
- PTPRR (protein tyrosine phosphatase receptor type R)
- PTX3 (pentraxin 3)
- RAPGEF2 (Rap guanine nucleotide exchange factor 2)
- RGS4 (regulator of G protein signaling 4)
- RND3 (Rho family GTPase 3)
- S100P (S100 calcium binding protein P)
- SAMD4A (sterile alpha motif domain containing 4A)
- SAT1 (spermidine/spermine N1-acetyltransferase 1)
- SDF2L1 (stromal cell derived factor 2 like 1)
- SEC24D (SEC24 homolog D, COPII component)
- SEL1L (SEL1L adaptor subunit of SYVN1 ubiquitin ligase)
- SLC1A4 (solute carrier family 1 member 4)
- SLC25A36 (solute carrier family 25 member 36)
- SLC30A1 (solute carrier family 30 member 1)
- SLC3A2 (solute carrier family 3 member 2)
- SLC7A11 (solute carrier family 7 member 11)
- SMOX (spermine oxidase)
- SQSTM1 (sequestosome 1)
- STC1 (stanniocalcin 1)
- STC2 (stanniocalcin 2)
- TFPI (tissue factor pathway inhibitor)
- TGFB2 (transforming growth factor beta 2)
- TMEM50B (transmembrane protein 50B)
- TNFAIP3 (TNF alpha induced protein 3)
- TNFSF15 (TNF superfamily member 15)
- TRIB3 (tribbles pseudokinase 3)
- WIPI1 (WD repeat domain, phosphoinositide interacting 1)
- XBP1 (X-box binding protein 1)
- ZNF165 (zinc finger protein 165)
